Gene list: Ixazomib citrate_LoVo
Species: Homo sapiens
Database: Harmonizome dataset Tahoe Therapeutics Tahoe 100M Perturbation Atlas
Description: Ixazomib citrate perturbation in LoVo cell line (Tahoe Therapeutics)
Set type: drug perturbation
Association: gene-drug perturbation associations by differential expression of gene following drug perturbation
Measurement: gene expression by RNA-seq

Increased expression (100):
MDM2, EPS8, GARS1, HSPA5, SLC7A11, GFPT1, TXNRD1, VCL, FAT1, NPM1, GOLGA4, SLCO1B3, EIF1, DSCAM, GDF15, PLAC8, RPS3, SHROOM3, TRIM2, TAF1D, LAMB3, PKP2, HSPA8, FLNB, EREG,
UGT1A6, ABHD17C, ASNS, RHPN2, KCNK1, ANKRD11, MYO6, RPL13A, TTC3, TMEM41B, NKTR, RBM39, PRELID2, AREG, HSPA9, PRSS3, RPL14, AKAP9, FHL2, YBX3, BTBD9, SPTBN1, MKI67, PCDHB16, IARS1,
CDK19, EPRS1, MON2, CTNND1, SETD5, ELF3, KIF5B, MYOF, UBC, NAP1L1, CCNG1, CARS1, ZFC3H1, MARS1, PNISR, RFX3, CCPG1, DDIT4, TNFRSF10B, UACA, NAMPT, CENPF, PSAT1, ITGA6, RB1CC1,
MTHFD2, AHCYL2, STARD4, TMF1, TRIM31, RAB1A, CLINT1, COPB1, HNRNPA1, RAB3GAP1, OGA, PHF3, MARCHF6, EXT1, RTN4, PRAG1, HSP90AB1, ANLN, EIF3L, PLAUR, HMGB2, SUCO, TMEM263, ETNK1, YARS1

Decreased expression (100):
IL1RAPL1, PDE4D, CD55, POTEF, RPLP1, PHLDA1, THSD4, PKM, KRT18, F3, GMDS, CEACAM5, IMMP2L, ZSWIM6, RREB1, EGFR, ITGB4, NPSR1, MPRIP, RPS6KA5, CAV2, FRMD5, SVIL, HPGD, PERP,
PSD3, GAPDH, PABPC1, PPP3CA, ITGA2, PDIA3, PARP14, CATSPERB, RPS6, MYO1E, DSG2, DENND1A, LMO7, IFI27, SEMA3A, LGR5, ANXA2, TRAPPC9, CEACAM6, LOC112694756, IFI6, RABGAP1L, ALCAM, IGF1R, RPS25,
HSP90B1, INTS6, HLA-B, ACTG1, PTPRR, DCBLD2, LRBA, DIAPH1, CUX1, PRKDC, RPL37A, SERPINB1, CALM1, MSI2, HMGA1, FHIT, STK39, PITPNC1, RNF217, TUBA1B, LRPPRC, PTPRB, EIF4G1, VTI1A, ZFP36L2,
MAML2, CTBP2, RNF213, ERO1A, EIF2AK2, LDHA, CLIC5, DIAPH2, RPL31, MCU, CCDC91, RPLP2, DNAJA1, RPL28, DSPP, SERBP1, WWOX, MBOAT2, ESYT2, AOPEP, DDX60L, NAB1, OSBPL8, HSP90AA1, RPS23
